Organism: Homo sapiens
Source: Enrichr library LINCS L1000 Chem Pert
Set type: genes differentially expressed after treatment with a drug or compound
Resource: https://clue.io/

Up-regulated or higher (75):
ICAM3 DDX18 GET1 PMM2 ESD HIGD1A CEP72 BTN2A2 NPHP4 ALG12 AK2 ERG CCDC59 CHIC2 F3 CACNG5 PCLAF SLC5A6 ATP6V0E1 ATP2B3 DERA MKKS NR4A3 EXT1 COL19A1
GLO1 PSIP1 RAP1GAP AAGAB ACTG1 PRCP HEMK1 AIPL1 CLCC1 CHAT AGO2 SNHG20 C6 DMP1 SYK JPT2 HSF1 SKIC2 DARS1 ALOX5AP SMNDC1 CYP3A7 CASP6 CEBPD ARHGAP19
CHRNG EDEM2 APBB1 C11orf71 TRIM13 ARHGAP22 PPIL2 SKP1 FDFT1 GLP2R CYP1A2 IL17RC ZNF10 ART3 FMO3 PRR5 PTK2B H4C4 EIF1 STK10 IFNGR1 PWP1 TRAPPC3 MPC2 CACNG4

Down-regulated or lower (92):
ABCC3, ABHD6, ADAM3A, ALDH9A1, ALDOA, ANXA11, AOX1, APLNR, APMAP, ARL6IP1, ASF1A, ASRGL1, ATOX1, ATP5MG, ATP5PF, ATP9A, B4GALT4, BAD, BATF, BBS4, BCL2L13, CBLB, CCL17, CD163, CD53,
CD55, CDC14B, CDC27, CES3, CIAO3, CLN5, CLSTN1, CMPK1, CNOT4, COLGALT2, CPNE3, CYLC1, DDX27, DEGS1, DICER1, DIO1, DPY19L1, ENPP1, EPS8L1, FGA, GALR1, GAPDH, GAS2, GNPDA1, HIF3A,
HLA-DRA, HTR3A, IDH2, IGF2R, IGFALS, INO80B, IPO7, IQSEC3, ITCH, ITGA2, ITGA2B, KRT31, LHCGR, LINC01565, LMF2, LONP2, LRP3, MAB21L1, NAXD, NR4A2, OGT, OPLAH, OR7C1, PAIP1, PMS2P3,
RACGAP1, RTN3, SIRT3, STAT5B, STK17A, TAPBPL, TICAM1, TMEM230, WNT6, ZC3H7B, ZNF329, ZNF783, ZNF787, ZNF79, ZNHIT2, ZNHIT3, ZNHIT6

Set: CPC014 PHH 24H-BRD-K68174511-10.0
